TOLLIP
Homo sapiens, Harmonizome dataset LINCS L1000 CMAP CRISPR Knockout Consensus Signatures

toll interacting protein. This gene encodes a ubiquitin-binding protein that interacts with several Toll-like receptor (TLR) signaling cascade components. The encoded protein regulates inflammatory signaling and is involved in interleukin-1 receptor trafficking and in the turnover of IL1R-associated kinase. [provided by RefSeq, Aug 2011] (NCBI Entrez Gene Database, 54472)

Link: https://ncbi.nlm.nih.gov/gene/54472
Set type: gene perturbation
Association: gene-gene associations by differential expression of gene A following perturbation of gene B
Measurement: gene expression by L1000 assay

Increased expression (250):
DNAJA3, ARHGAP29, C7, FASN, PRDX2, BST2, CD93, TNFSF10, FZD6, NR2F1, LGALS13, ADGRF5, LAMP5, PLXNC1, IFI44L, MCAM, COL18A1, CDH5, EPHB2, IGF1, LSM5, BTBD3, TBC1D9, MECOM, SPRY1,
STK10, GBP1, SLIT2, MEIS2, TFAP2C, PUF60, ZDHHC6, HBB, GOLGA8A, CLIC5, IFI44, NID1, TNC, NR2F2, LIMCH1, MGLL, LAPTM4B, KLK8, DHCR24, LAMA5, NXN, SRGN, PTCH1, CFI, SORD,
CDC42EP3, DEGS1, STON1, LUM, PNN, JCHAIN, RPS6KA2, CASP10, ANOS1, BCHE, DSC1, KAZN, TACSTD2, FOXF1, FRZB, KLK7, LAMA4, GIMAP4, MTUS1, SNRK, PCGF2, EPPK1, NFIB, RXRA, SOX17,
PCMTD2, SPON1, SCRIB, EDRF1, ERG, GIMAP6, REEP1, CASP2, COQ2, CALD1, SCUBE2, AHCYL1, LRIG1, ELK3, KANK2, GATA2, AMOTL2, OSBPL10, PALMD, NSMF, RELN, CHN2, ASAP1, LYPD1, ZNF512B,
TNIK, COL4A5, ABCB6, ARHGEF12, NDNF, KRT2, TYMS, LY6E, PRKDC, CDC42BPB, RTN1, GNAS, CAV2, WDFY3, F2R, MRPS2, SLC7A11, CALML5, RAPSN, MUC16, DCPH1, ZNF217, NCAPD3, GMPR, OGT,
EMCN, TARS1, PSAT1, BRD3, SLC7A1, ZBTB18, RPS6KA5, ASF1B, CYP4B1, CTBP1, SELL, TNS1, REC8, SDC3, TRIB2, NELFB, PLA1A, CDS1, KIF14, HHEX, NACC2, TNFSF13B, SEMA3F, CDH6, PPA2,
COL4A2, PIGG, SEPTIN10, PBX1, EGFL6, SCNN1A, ID4, ACP3, ETS2, COL14A1, TNS3, KPNB1, SC5D, PER3, TIMELESS, ITPRID2, ABCC4, ACTN4, TSPAN13, CCNL2, SLC30A1, MSL1, DCHS1, SLC75A1, DPYSL3,
NEFH, CHRDL1, DAPK1, PDZD2, TMSB15A, RASIP1, ACAD8, CANX, LGR4, SRGAP3, PCLAF, CDC7, KIF20A, CPVL, ARAP3, PIK3C2B, SEC23A, SASH1, FLNA, AADAC, ITPR3, ARNT2, DVL1, RNASE1, ADGRL2,
MCM2, MSN, PFAS, TGM2, RGS1, PLEK, SLC2A4RG, CYP2B6, THEM6, CD200, WLS, MICU2, MLPH, DPAGT1, KANK1, TIMM9, CHN1, SCD, CLDN16, SFTPC, FANCG, SLC19A1, ZWINT, HMG20B, ZFP36L1,
IRAK1, ADGRG2, GPAA1, CHSY1, ADAMTSL3, SMC2, P4HB, UBP1, LORICRIN, ANKS1A, CHD9, MET, ESR1, PRIM1, PRPF4, ITSN1, PLEKHA5, CADPS2, PRKD1, FAM193A, OAS3, PTBP1, SMAD6, SLCO1B3, IARS1

Decreased expression (250):
CD9 GAPDH MAP7 KRT19 PITX3 TIMM22 GLUL GABRP CXCL5 TNFAIP3 S100A10 RBM34 CHI3L2 KRT5 SPINK1 BAMBI DSP IGFBP6 LEFTY1 ENC1 ISG20 CHEK2 PADI2 IPO13 PCOLCE2
SPRR3 HTRA1 HSPA2 CIAO3 PROM1 SCRG1 ATP6V1F S100A14 CA12 PI3 SYNGR3 AREG PHLDA1 YBX3 CSTA FST CNOT4 SERPINB2 BLNK CXCL8 BTF3P11 H1-2 FTH1 INHBA TXNIP
TUBB2A NDRG1 PLPP3 DEF8 PLAUR F3 SPIB SLC5A6 ZFP36L2 ACTA1 SLC2A3 KRT13 OSBPL1A MUC5B SIRT3 POLR2D KRT6B KRT6A CEACAM6 TNFAIP6 GALNT1 PEG3 SAT1 ZNHIT1 ECM1
IL17RB RELB RNF128 LCK C3 CD52 NUPR1 TFPI2 LGALS4 STC2 ADD3 NDRG2 COCH DPYSL2 FABP7 BEX1 PERP SOD2 LITAF BTG1 HMGCS2 TCL1A TFF1 CYP1B1 KRT15
TNNT1 PTK2B ODC1 EFHD1 TREM1 MMP9 SERPINA1 TGFA CD59 MT1X KRT14 CLDN7 IL1A EIF4E2 TRAF3IP2 EN1 SERPINF1 IL1RN FN1 VAMP8 PKP1 IRAG2 LYN RAB11FIP1 S100P
IRF6 GPRC5A CHI3L1 IL32 NOL3 SH3TC1 PRKCQ FOXD1 WIF1 SOX10 RCAN1 NT5E PTHLH TOB1 PENK USP7 CCL20 ARHGAP22 RRAS NRIP3 BUD31 SCPEP1 VIL1 RUBCNL SGCB
C3orf52 VNN1 YPEL5 ZNF331 KRAS SH3BGR IL1R2 CXCL3 OFD1 GABRA5 S100A9 ID3 COBL CLCA4 CLIC3 LRRC59 NPRL2 P2RX5 CAPG RHCG ST14 CD79A TUBA1A DNAJB9 DIPK1A
POLG2 TP53I3 GRN ROBO1 DLK1 MAL SWAP70 NRXN2 GALNT14 CTSD UAP1 FXYD2 CTSZ MMP1 CLTB HOXC10 ARSL ICA1 LDAF1 ABHD2 VRK3 AKIRIN1 CCDC88A TFCP2L1 GM2A
RGCC KDELR3 CDKN1A GFAP LTF IKBKE ZNF277 PPP1R3C GAP43 ANG ZIC1 EIF3H KRT16 STATH FERMT1 STC1 CRYAB STK39 CYB5R1 DNMT3A SERPINA3 CTSK MAFF DEPTOR COG7
CD8A CYP27B1 NOP53 GPX2 AFP LAMC2 SMAGP LARP6 DDX3Y LCMT1 DNAJC2 REL HSPH1 PFDN5 HSP90AA1 PER2 PHACTR1 ENTPD3 PRAME SATB2 PKM SERP1 CRIPT RAP2A ADAM28
